CRCGN010_HEPG2_24H:P05
Homo sapiens, Harmonizome dataset Carcinogenome Chemical Perturbation Carcinogenicity Signatures

oxymetholone 2.52 um perturbation at 24 h in HEPG2 (Carcinogenome)

Set type: small molecule perturbation
Association: gene-small molecule perturbation associations by differential expression of gene following small molecule perturbation
Measurement: gene expression by L1000 assay

Increased expression (127):
NMU, NUDT9, MEST, LPAR2, CLPX, C2CD2, GSTZ1, RPP38, ZFP36, PLCB3, BNIP3, MYC, RPS6KA1, VGLL4, RFNG, PFKL, MSRA, CREG1, BAD, AMDHD2, ALDOC, HMG20B, SACM1L, NT5DC2, TMEM109,
CPSF4, SRC, CTSL, NNT, NR1H2, UFC1, ZNF692, SCARB1, PLEKHJ1, PEX11A, TNFSF18, TRAP1, ANKRD10, MCOLN1, GALE, NLRP2B, VTI1B, ANO1, SMARCD2, TRAPPC3, MRPS2, PNKP, TAGLN2, ZNF83, TCTA,
DNAJB2, MICAL3, POLR2J3, ST6GALNAC2, CASC3, ABHD4, PDLIM1, BTBD2, SGCB, JADE2, PGM1, ARFIP2, FIS1, UBE3C, NEMF, CALML5, CTSV, MOSPD3, BPHL, PRKCD, ABHD17A, SHB, BUB1B, TUBB4B, RNF220,
POLR2E, IDH3G, FAM117A, SH3GLB2, GTF2A2, RXRA, ICE1, CAPN9, TNFSF10, DNAAF2, KXD1, ZNF274, DMRT1, BLCAP, COG2, DNAJC24, ABCB6, PSMB8, KLHDC3, NISCH, RNF130, TIMM22, CLN3, ATP6V1F, POLR1A,
TMCC2, MINDY1, GDE1, CBR1, PYGL, ZFYVE26, SALL1, CENPU, TRIM13, TRIP6, H2AZ1, LTA4H, TUBA3C, CHURC1-FNTB, ZNF23, PPP2R5E, HDHD5, DEF8, GDPD5, ANAPC5, EMC3, EIF2D, PIK3C2B, MRPL12, ATP6V1D,
CASP3, CCDC86

Decreased expression (114):
HERPUD1, CCNB2, ZNF586, LSM6, IARS2, GLOD4, LDHD, TM9SF2, CAB39, PRCP, CDPF1, CD320, HIF1A, SOAT2, PSMG1, G3BP1, NGRN, ZW10, ATP6V0B, SCAND1, CRYZ, ENOPH1, CNDP2, SLC35F2, ANXA7,
CCNH, MTFR1, SQOR, CDKN1B, XPNPEP1, UBQLN2, TBPL1, VAT1, USP22, NUP93, ISOC1, ARID5B, PTPN1, FBXL12, HSPA1A, CHEK1, MAP4K4, SDHB, ELAC2, IFRD2, SYNE2, TOMM34, EDEM1, HYOU1, TOR1A,
IGF2BP2, CEMIP2, CXCL12, CASP7, THAP11, DECR1, CCL21, RAB21, CKMT1A, PSME1, NMNAT2, MAP3K12, TPM1, PCOLCE, FAIM, EBNA1BP2, RXYLT1, MRPL18, CPNE3, KCNE4, DDIT4, ARCN1, CDKN2A, VDAC1, TATDN2,
ERO1A, BCL10, AGL, BPNT2, P3H4, CTNNAL1, TCEAL4, LRRC15, TCP1, AEBP1, COQ10B, NOLC1, BLMH, HACD3, CEMIP, SLC39A7, SEZ6L2, SPAG5, STAU2, KIFBP, PPP2R3C, ZBTB10, TRH, STRA6, RBM22,
COQ3, SARAF, P3H1, PHKG2, COL16A1, HAT1, TRIB1, RBKS, RUVBL1, P2RX5, SUSD4, AGO2, LPGAT1, STT3A
